# MRPS11

Organism: Homo sapiens
Source: CM4AI KOLF21J CRISPRi Gene Perturbation Atlas, Harmonizome

Up-regulated genes (358):
NLRP14, CLVS1, SLC25A6, LRRC8E, SH2D7, SHC4, FTL, STKLD1, ADAM29, BST1, SERTM1, PNMA8C, GCKR, MOK, BTBD16, PTAFR, TTC5, SLC16A8, IL37, TSNAXIP1, SEMA5A, LYL1, SLC31A2, FSHR, DIABLO,
ST6GALNAC4, ACTL8, GPRC5A, AFM, HABP4, FRZB, ZNF283, SLC15A1, GPC1, MDGA1, JRKL, FGF18, CR2, OSMR, DTNB, CAPN9, POTEJ, BEX3, OR14J1, XG, APBB3, ALAD, GRIK1, RREB1, CCR9,
RPL18, SLC22A25, PRODH, PKLR, MAPRE2, ITGAM, CPZ, RRS1, RAB24, RIBC2, SMPD3, SLC26A4, TNFRSF1B, EGR3, FAM221B, LAMA4, HCN2, ZNF470, TEX13C, TBX6, MSMP, RPS28, H2AC13, ADAM12, LKAAEAR1,
PKD2L1, ALPK2, BCHE, SCIMP, F10, TMPRSS7, RS1, HCK, TCAP, LY9, UGP2, IL15RA, PRH2, KCNAB3, RPL35A, DNAH17, RARB, CACNG2, DCLK2, YOD1, BRINP2, LGR5, NDUFS8, RNF115, DPPA2,
HSD17B8, TEX12, SYTL3, AQP3, NUDT17, PRDM13, TSHZ2, RPL36A, MSANTD4, SYT15B, ASB12, MS4A13, NR4A3, IL33, HSD11B1, PRPF3, GJD3, XK, H2AC15, HGF, GPR26, PHEX, KLRK1, SEC22B, TBX15,
PRDM1, XKRX, ADAMTS15, ANKRD61, KLHL5, ITIH2, GABPB2, CFAP54, TMEM82, TSLIG3C, ZSCAN32, DCAF12L2, ARHGEF15, RAB11B, LAMP2, IL17C, LBHD1, GARIN6, H2BK1, ACSBG2, ADAMTS3, ZNF324, LTB4R, CNNM1, NDUFS7,
PTBP3, SAMD12, CDH10, BHLHE41, TM4SF1, EIF1B, RASD2, ANKRD65, ERAP1, ANKRD9, TMEM196, C9orf78, SIGLEC10, JAK1, LHCGR, ZBTB20, BTC, RGS19, EFCAB5, RNASEL, KLLN, PYGO2, PARP3, APBB1IP, SCN2A,
ANGPT4, TLDC2, NR4A2, BMPER, MIXL1, LRRC43, SPON2, ZNF804B, SNCB, CCDC38, MPIG6B, RPS2, UBA2, NKPD1, MMEL1, LRCH4, LRRIQ3, ZIC1, AIP, TTBK1, RNF222, EIF3L, PTGR3, ZCCHC18, TM4SF20,
XRN1, CPLX3, TNFAIP3, PDZD7, F7, GPRASP1, VCX3B, TOMM20L, TP53INP2, CYP26A1, LCN12, RPS12, AIFM3, CLEC19A, LOX, MTG1, STK24, NFATC2, WWP1, TPT1, FLVCR2, BBS5, RARRES2, TJP3, INKA1,
UQCRB, FGFR3, MYZAP, PSORS1C2, NUDT13, SPESP1, PRSS56, MFGE8, UPB1, SLC9B1, DND1, GPR83, OVGP1, ZDHHC7, ADAMTS7, ACYP2, DOCK10, INPP5F, EID2, NFAT5, LOC124902694, GRAPL, DDX3X, MAPK11, LAIR1,
MAP10, RUFY4, RPL4, RPS25, ZNF503, SCT, OCIAD2, RAG2, DHH, ZNF738, RPL30, TYMP, JAG2, PJA2, INCA1, AOAH, RPL13A, PDYN, SYNPO, GDNF, C2, AHSG, TNFRSF13C, LMO1, NKX2-5,
SURF1, IL36R, ZNF774, MFAP4, ENDOU, SH3RF2, PCDHA13, TTC36, HLA-DRB1, PDCL3, DUOX1, POU3F3, HNF1B, P2RX2, PXDC1, CLCNKB, ZC3H6, PRSS36, DISP2, C1QL3, ELAPOR1, IRF3, PRSS50, TTC39A, BTG2,
SMTNL2, RNF112, TRIM15, GDF7, CFAP65, ADRA2B, NME1, DCAF10, KLB, OTOF, RXRB, TMEM275, NPIPA7, COPB2, AKR7L, ABRA, MYADML2, METAP1, KLHL41, NACA, CHRNA10, CDK18, IHO1, KCNK2, LRRC8B,
HERC2, NOTCH2NLB, ZNF540, CXCL17, SST, TNFRSF12A, C17orf113, SLC47A2, ERFE, GRIN2C, PAX6, EEF1A1, NHLRC1, POM121L2, NR1I2, S100B, RPS29, KRT222, ACAN, FBXO2, PPIL6, IGSF6, ALS2CL, LRRTM2, ASGR2,
NFAM1, ABCF3, SMIM36, PFKFB1, CCNP, MPL, RPL36, POSTN
